Gene list: BRD-A14966924_ALAPROCLATE_HCC515_24.0_h_10.0_um
Species: Homo sapiens
Database: Harmonizome dataset LINCS L1000 CMAP Signatures of Differentially Expressed Genes for Small Molecules
Set type: small molecule perturbation
Association: gene-small molecule associations by differential expression of gene following small molecule perturbation
Measurement: gene expression by L1000 assay

Increased expression (86):
1060P11.3, ADAMDEC1, ADH1B, ALDOB, AQP3, ASPN, AZGP1, CALML3, CD52, CD9, CDC50B, CEACAM1, CEACAM6, CHGB, CLDN8, COL3A1, CTNND1, CYP4B1, DCN, DDC, DENND1B, EPCAM, ETS1, FABP1, FBP1,
FBXL12, FCGBP, FDX1, FGFR2, FKBP5, FXYD6, FZD5, GASK1B, GNAS, GREM1, H2BC21, HSD11B2, HSPA4, HSPD1, IDH1, IVNS1ABP, LRRN3, LUM, MAOA, MAPK1, MBOAT7, MME, MMP2, MMP9, MREG,
MSMB, MT1G, MTSS1, MYO1B, NEBL, NVL, PAPSS2, PCK1, PCK2, PCSK1N, PEG3, PIK3CA, PLA2G4A, PLCL1, POSTN, PRR15L, RAI14, RFTN1, RGCC, RRAS2, S100A14, S100P, SAT1, SCNN1A, SERPINA1,
SQOR, SUPV3L1, TBX2, TBXA2R, TCF21, TCTA, THBS1, TMC5, TMEM176B, VEGFA, WFDC1

Decreased expression (41):
CADM1, PRSS2, CDKN1C, NRN1, SERPINE2, SELL, TIAM1, DRAP1, ADAMTS1, PRDX2, TGFBI, PFN2, GPX3, GPATCH8, PAK1, AXL, TFF1, POLR2I, CST3, SFRP1, NTS, NNMT, PLAAT3, WNT5A, CCL2,
APOBEC3B, ITM2A, ZBTB18, MYO6, CYBA, HOXC6, PLS3, CXCL5, GAS1, BMI1, TM4SF1, FXYD5, PDGFA, HMGN3, TNC, CCL18
